Set: TAF15 Motor neuron Knockdown GSE77707
Species: Homo sapiens
Database: Enrichr library RNA-Seq Disease Gene and Drug Signatures from GEO
Study: GSE77707
Set type: genes differentially expressed between conditions of a GEO RNA-seq study
Resource: http://www.ncbi.nlm.nih.gov/geo/

Up-regulated or higher (497):
INA, LSAMP, CCT5, ACSL4, WDR47, MAP2, GAP43, SOD2, RPAP2, PIK3R3, HLA-DQA1, DYNLL2, MTRNR2L8, HSP90AB1, MAPRE1, KLC1, AGTPBP1, ADAMTSL3, MARS1, ENO2, CASP3, HSPA8, PRRC2B, CYP51A1, ZMYND11,
ATP9A, NREP, HMGCR, CALM1, ALCAM, LANCL1, SCRN1, SRP14, TAOK1, MT-CO2, LRRK1, CBX1, TMBIM6, LSS, TRIM2, SRSF3, FASN, SCG2, ACSL3, RGS4, SCN9A, GFRA1, SF3B1, PRPF8, MRPL42,
MORC4, XPR1, NSD3, RALGDS, ST8SIA3, STMN1, ACIN1, TRIM37, YWHAZ, SPOCK2, CLASP2, APLP2, ANKRD17, COX7C, DST, ENDOD1, ELAVL2, SESTD1, PPP1CB, WDR82, APLP1, PBRM1, UBC, SCD5, AQR,
C14orf132, RAB6A, TUBA1B, PHIP, BACH1, BAG6, RAB3B, EIF4G1, MTHFD2, TBC1D9, PFKP, YWHAH, CHD9, XKR4, SLC38A1, CLCN3, CSRNP3, CFL1, PIP4K2B, MIPOL1, ISL1, LARP1, PRKACB, MAP1B, TNRC6B,
DDX5, SLIT3, SNN, PRPH, TIMP2, AP000769, CYCS, MIB1, ELOVL4, PRKAR2A, CSDE1, LUC7L3, CHL1, ILF2, NDRG4, PRRC2C, SMARCA4, TRIB2, HSDL1, GPI, SESN3, SERPINE2, LGALS8, COL6A1, ARPP19,
HNRNPC, KIF1A, ZNF292, STMN2, NWD2, KIF3C, MGAT4B, EPHA5, EPRS1, ADD1, SLC5A3, MTMR4, SCN2A, EIF4G2, PPP2CA, EIF5, IPO5, TGFBR1, SBF1, PYGB, SNRPN, EDIL3, DPYSL3, HACD3, KIF5A,
MAGED1, PCDH7, UBE2D3, H3-3B, CD200, SETX, PODXL2, KIF21A, CDK5R1, BIRC6, MAPK6, DNAJC6, RIMS3, VAT1, FTH1, VEZT, PTPRD, ZFR, PRUNE2, CALM2, SYP, NAV1, B4GALT5, RDH11, SLC30A9,
PANX1, DYNC1H1, LIX1, OGA, HK1, MAP1A, ANK2, PPP2R1A, ARPC3, TPR, RBFOX2, HAPSTR1, STOX2, TTL, MARCKSL1, FEM1B, CSMD3, TMOD1, CDC42, BCLAF1, CAMTA1, PTEN, ANXA2, NRXN1, H3-3A,
NRP2, ANK3, ADD2, GAPDH, WARS1, DDX17, ACTG1, PEG10, FRK, RTN1, RHOQ, KIAA0232, PSD3, ADGRL2, NUDT3, TAGLN3, EIF1, PEBP1, RTN4, MEIS2, UNC13B, TMTC4, HSPA9, TRH, LIFR,
HECTD4, NEDD4, TUBB3, REEP1, PFN2, UBR4, GTF2IP1, DDX6, SKA2, ELOVL6, ATP2B1, SPTBN1, RAB15, GNAL, HUWE1, GOLM1, CRMP1, VCAN, RHOU, HDLBP, PNMA2, SPTBN2, L1CAM, PPIP5K2, USP22,
UCHL1, ATP1A3, DUSP3, PANK3, AHNAK2, ATXN3, MYO9A, IDI1, YBX1, SCARB2, ATP5F1B, ARHGEF7, SYT11, SH3GLB1, CERK, AZIN1, RP3-403A15, KIDINS220, FNIP2, ARHGAP21, SQLE, NEDD4L, TBC1D8B, TMEM45A, H1-0,
RANBP2, EFR3B, KIAA1328, YWHAE, IRGQ, CSNK2A1, G3BP2, CALM3, MAPK8, LONRF2, SPTAN1, EIF4EBP2, ATP2A2, MYCBP2, KIF1B, SCG3, ARHGEF12, CEP170, NPEPPS, TTC3, ENO1, ACAT2, PRRC2A, MAPT, DCBLD2,
RAD23B, DDX24, TUBB, ANKRD36, NOPCHAP1, ARHGAP35, CDV3, MSANTD3-TMEFF1, INTU, BAALC, EFNB2, ITGB1, NGRN, IARS1, SET, PIK3R1, SH3BGRL2, HECTD1, DICER1, CHRM3, NELL2, JAKMIP2, PJA2, GDI1, RCAN2,
TNKS, BLOC1S6, TMSB4X, ELAVL4, AFAP1, RUFY3, TRIO, PXDN, NCAM1, FAM241A, RGPD6, CNR1, INPP5F, FNBP1L, DHCR24, TMEM132B, TUBA1A, ATP13A3, IGF2BP3, HSPA1B, SCN3A, NEFL, IDH1, MTRNR2L12, NBAS,
SFPQ, TUBB2A, FDFT1, SPP1, MEIS1, PLXNA1, ACTB, TRA2B, THSD7A, PTPRG, ONECUT2, NSD1, AKAP6, ATCAY, PGM2L1, CANX, TUBB2B, KLF7, ECEL1, CAMSAP2, SEZ6L2, NUMA1, KPNA5, PTPRO, DCX,
RIMKLB, TCAF1, DCLK1, PDE4DIP, RHOB, THRAP3, NONO, CSNK1A1, SPAG9, RC3H2, ADGRL3, KALRN, HS6ST1, FAM171B, ACACA, SCD, CCDC90B, ZNF33A, TP53BP1, CAMSAP1, DYNC1LI2, RAB10, TRO, SON, PREPL,
BRINP3, KIF5C, MAP4K4, EPB41, NSG1, WDR6, PGAM1, CADPS, NEFM, MTURN, RAB6B, QKI, RABEP1, MYH10, PCDH17, TMEM178B, DUSP4, SMAD2, FADS2, SHC3, CHD4, AC010970, BCAT1, KIFAP3, RAB11A,
KPNB1, VPS53, MT-CO1, NAPB, HSBP1, DCHS1, PRKAR1A, GNB1, CEP350, PLPPR1, BEX1, HMGB1, TMOD2, DNAJC10, GNAQ, ENSA, SEMA3C, XRCC5, MCF2L, ASTN2, KCNQ2, DBN1, HSPA12A, C11orf58, ABLIM1,
CELSR3, SACS, NUDT21, LAPTM4A, ANK1, FAM168A, EPHA7, HERC1, SLIT2, NSG2, DPYSL2, HNRNPDL, PPP2R2B, AP2B1, CCDC88A, ZNF286A, HMGCS1, CTNNA2, SOX4, LRRN3, AP2M1, PTMA, UBE3C, VGF, PCSK5,
YWHAG, DCTN1, EEF1A2, SLCO5A1, PSMD8, APC, ARL4C, ZNF91, ACVR2B, IGF2R, BMERB1, HSPA4, GAB2, ORC4, UNC13A, EIF4E2, LDLR, MT-CO3, YWHAB, LZTS1, CLTC, TENM1

Down-regulated or lower (497):
RAP2A COL4A5 DSTN DDX3Y ANXA5 EEF1A1 USP33 RPL37A ROBO3 ATP6V1D ADAR BZW1 FBL VAT1L SMS ARHGEF18 RPL18 NEDD8 ALPK2 CAP1 NDUFAB1 TOP2B SPARC RPLP1 HRK
PBX1 SEC11A PMEPA1 CDH7 HSPH1 PAPSS1 RBM17 FAM168B RND3 TPM4 GNG12 RPS10 HNRNPUL2-BSCL2 ID3 ZNF354B RPL18A LIMA1 ENC1 HNRNPUL2 CCN2 DDR1 SERF2 CHMP2B DSC2 FAABTP
DSP RPL38 RPL9P8 RPS8 GDAP1 PDCD4 GLIPR1 HTATSF1 RPS12 RBBP4 DCAF13 RPL34 CAMLG FBN1 EIF4A1 VIM TMEM98 PALLD GPRIN3 UNC119B PLCG1 RPS4X NMD3 PCMTD1 GNB4
PLS3 VAMP3 MYOF BLCAP CXCR4 ZFP14 TOMM20 KLHL24 ISY1 YOD1 NUCLEOLIN RPL14 ITM2C PTGFRN CNN3 HERC3 IQGAP1 SNHG32 RGPD5 PLOD2 PLCXD2 PTPN9 MYH9 LAMB1 DSG2
LRATD2 ANO4 SPON1 GPX8 KBTBD11 KRT8 AK4 TES FKBP10 NARS1 SLC4A7 KLHDC8B RPS25 LDHB PAG1 EPB41L2 F2RL1 PHLDA3 CALD1 NACC2 NUAK1 TPM2 SCRG1 PHLDB2 FSTL3
KPNA3 RPL17-C18orf32 AJUBA LRP2 CDKN2B PTTG1IP RPL7A RPL32 FHL1 CLNS1A HSP90AA1 EIF4A2 CTTN UACA SURF4 ALDH18A1 YTHDF3 TAGLN IGFBP4 AKAP13 CCT4 TNFRSF10B TXNDC5 TNS3 SKIL
ARHGEF40 CFAP97 SKAP2 RABGAP1 RPRM VPS35 JAG1 ARHGAP36 CTNNB1 DPH3 SLC44A5 ITGAV RPL27A TRAPPC4 RPL17 ZNF521 PGM3 DENND5B YPEL5 MAP1LC3B ZFHX3 LAPTM4B ALDH3A2 TPM3 CD99
UTRN PPP3CA NDUFA5 UBE2Q1 HIF1AN BORCS7 WDR74 GTF2IP4 ADAM9 WDR45B SEC23B HNRNPD NAP1L1 KCNT2 TBC1D14 PCSK1N PPP4R2 RPS17 ANP32A FLNC RPS14 GOLT1B TTPAL TUBB6 SAMD4A
SUB1 CAMK2D BDH2 RPS23 PABPC1 HIPK1 AHNAK NOP53 FSTL1 RASGRF2 LGR4 LASP1 NPM1 RPS15A TNPO1 DPYSL5 PTGES3 RIMBP3C MDM2 ITGA5 EIF3A RNF41 PLLP COL4A1 TRAM1
ACTN1 RNF152 SPART RPL3P4 ARF4 DSEL LDB2 SZRD1 CAVIN1 EEF1D HNRNPM CTB-63M22 RPL41P2 NOTCH2 CCND1 FAM114A1 NRG1 PRSS23 FERMT2 RPL28 TMSB10 NCS1 CASD1 SLC25A6 RPL24
RPS24 LDLRAD4 TPT1 UBD SMC1A SRP9 GPRASP2 SHROOM3 RPS9 KIRREL1 COL11A1 POLR2D SYT1 ASCC3 CTNNA1 FRMD6 ORMDL3 COL5A2 RSPO2 ELL2 JUN RPS16 GPR137C RPS6 TGFB2
CALU SH3BGRL CHD6 PAPPA DCP2 MATR3 ATP6V1B2 SSR1 WLS PLEKHG1 RAI14 KIF3B HLA-B HDAC9 RRBP1 VKORC1L1 ACVR2A NSF SNX30 ASB1 H4C5 LBH HMCN1 RHOC PPA1
ELP2 RPL7 CXCL5 TSN TCEAL9 EIF4B MORF4L1 TNFAIP1 DKK2 RCAN1 CDC50A FLNB NKD1 IFFO2 RPS18 HSPD1 ZBTB20 RPL4 NCBP2 PTCH2 PDLIM5 PRKDC AKAP12 UHMK1 FLNA
CCNDBP1 VCP DNAJC3 NRSN1 SLC4A8 INHBA RPL3 GALNT1 FN1 RPL19 DACT1 NBPF20 LTBP1 PEA15 SNX4 HSPA2 TPM1 CPSF6 KDM5B ATP5PD CDKN1A CCND2 RNF11 GNAI2 DCTD
KLHL23 SAMD5 CDK14 BCL7A GPC6 PSMD14 FUBP1 CDK17 SGPL1 GNG2 RBM7 LRRC75A RPL21 IGFBP7 ADGRV1 HNRNPA1 VCL RPS2 SIAE MORF4L2 CRIM1 HNRNPA2B1 DHX40 TAF15 SERBP1
SEC61G EMILIN2 NDFIP1 GASK1B AEN DLST ENTPD7 COL4A2 PLCG2 FJX1 RPL6 RPL13 GLIPR2 COX6C TMED8 COL12A1 SHANK3 PRKAB2 RPS20 SH3BP4 EEF1G PLK2 XIAP PTAR1 SUCLG1
SACK1A ADAMTS16 MYO5A ZNF778 HNRNPR CUL4A LIMCH1 FAM91A1 RABGGTB FAT1 P4HB RFC1 SMIM10L1 HINT3 IGFBP3 CXXC5 NPPB HIC2 CNN2 PTPN11 GOLGA3 TTI2 MYL12B ILDR2 LRRC40
MFGE8 SND1 DCP1A SLC39A1 SPAST EIF3E COL3A1 RPS3 IVNS1ABP EIF3B TLN1 CDK19 RPL26 PBX3 ZDHHC2 RPS27L MYL9 OSBPL10 RPL39 SEMA3A RAB3C FBN2 IGFBP2 SERPINH1 SOCS4
ANXA1 NRP1 RPS3A HDAC2 SERPINE1 GSTP1 AGPS ANKRD1 MICA ACTG2 LUM RB1 NTRK3 RRAGD ITPRID2 KRT18 SAMD11 CD24 ST8SIA1 SESN1 RPL8 SEC22B RPL13A SMC2 KATNAL1
GJA1 ANKRD6 PCNP IFIT5 KLHL28 GSTA4 DDOST CDH11 FRAS1 SULF1 ZNF616 CNTNAP5 ASAH1 TAGLN2 MYL12A PPEF2 OAT RPS27A SORL1 RPS19 RPLP2 EEF2
